Gene list: CPC006 RMUGS 6H-menadione-10.0
Species: Homo sapiens
Database: Enrichr library LINCS L1000 Chem Pert
Set type: genes differentially expressed after treatment with a drug or compound
Resource: https://clue.io/

Up-regulated or higher (66):
- AAGAB (alpha and gamma adaptin binding protein)
- AASS (aminoadipate-semialdehyde synthase)
- ABCC5 (ATP binding cassette subfamily C member 5)
- ACSL5 (acyl-CoA synthetase long chain family member 5)
- ADRA1A (adrenoceptor alpha 1A)
- AICDA (activation induced cytidine deaminase)
- AKR1B1 (aldo-keto reductase family 1 member B)
- AMDHD2 (amidohydrolase domain containing 2)
- ANKRD12 (ankyrin repeat domain 12)
- ARID4B (AT-rich interaction domain 4B)
- ARID5B (AT-rich interaction domain 5B)
- ASB4 (ankyrin repeat and SOCS box containing 4)
- ATP11A (ATPase phospholipid transporting 11A)
- ATP2A3 (ATPase sarcoplasmic/endoplasmic reticulum Ca2+ transporting 3)
- CARMIL1 (capping protein regulator and myosin 1 linker 1)
- CASKIN2 (CASK interacting protein 2)
- CCND2 (cyclin D2)
- CEP97 (centrosomal protein 97)
- CHRNB1 (cholinergic receptor nicotinic beta 1 subunit)
- CLDN7 (claudin 7)
- CLN3 (CLN3 lysosomal/endosomal transmembrane protein, battenin)
- COMMD8 (COMM domain containing 8)
- CPD (carboxypeptidase D)
- CPSF6 (cleavage and polyadenylation specific factor 6)
- CYTH1 (cytohesin 1)
- DHRS7 (dehydrogenase/reductase 7)
- DPF2 (double PHD fingers 2)
- DTL (denticleless E3 ubiquitin protein ligase adapter)
- DUSP6 (dual specificity phosphatase 6)
- EPS8L1 (EPS8 signaling adaptor L1)
- FAM234B (family with sequence similarity 234 member B)
- GUF1 (GTP binding elongation factor GUF1)
- HCG4 (HLA complex group 4)
- HEBP1 (heme binding protein 1)
- HUS1 (HUS1 checkpoint clamp component)
- IDH3B (isocitrate dehydrogenase (NAD(+)) 3 non-catalytic subunit beta)
- IFNA2 (interferon alpha 2)
- ING1 (inhibitor of growth family member 1)
- ITGB1BP1 (integrin subunit beta 1 binding protein 1)
- JPT2 (Jupiter microtubule associated homolog 2)
- KIF2C (kinesin family member 2C)
- MBNL1 (muscleblind like splicing regulator 1)
- MIS18A (MIS18 kinetochore protein A)
- MLEC (malectin)
- MLNR (motilin receptor)
- NR0B1 (nuclear receptor subfamily 0 group B member 1)
- NR0B2 (nuclear receptor subfamily 0 group B member 2)
- NREP (neuronal regeneration related protein)
- NUSAP1 (nucleolar and spindle associated protein 1)
- PAX4 (paired box 4)
- PLCE1 (phospholipase C epsilon 1)
- PTK2B (protein tyrosine kinase 2 beta)
- RAC2 (Rac family small GTPase 2)
- RRP1B (ribosomal RNA processing 1B)
- SH3BP5 (SH3 domain binding protein 5)
- SMNDC1 (survival motor neuron domain containing 1)
- STUM (stum, mechanosensory transduction mediator homolog)
- SYNGR3 (synaptogyrin 3)
- TWF2 (twinfilin actin binding protein 2)
- UBQLN2 (ubiquilin 2)
- UBR7 (ubiquitin protein ligase E3 component n-recognin 7)
- VIPAS39 (VPS33B interacting protein, apical-basolateral polarity regulator, spe-39 homolog)
- WASHC3 (WASH complex subunit 3)
- XPNPEP1 (X-prolyl aminopeptidase 1)
- ZNF821 (zinc finger protein 821)
- ZNF83 (zinc finger protein 83)

Down-regulated or lower (62):
- ACAA1 (acetyl-CoA acyltransferase 1)
- AGL (amylo-alpha-1,6-glucosidase and 4-alpha-glucanotransferase)
- AKR1C1 (aldo-keto reductase family 1 member C1)
- ALDH4A1 (aldehyde dehydrogenase 4 family member A1)
- ANK2 (ankyrin 2)
- APEH (acylaminoacyl-peptide hydrolase)
- APOBEC3A (apolipoprotein B mRNA editing enzyme catalytic subunit 3A)
- ARHGAP28 (Rho GTPase activating protein 28)
- ARID3B (AT-rich interaction domain 3B)
- ASGR2 (asialoglycoprotein receptor 2)
- BMAL1 (basic helix-loop-helix ARNT like 1)
- BMP15 (bone morphogenetic protein 15)
- C5 (complement C5)
- CD3E (CD3 epsilon subunit of T-cell receptor complex)
- CD63 (CD63 molecule)
- CEBPD (CCAAT enhancer binding protein delta)
- CHIC2 (cysteine rich hydrophobic domain 2)
- CHRNA3 (cholinergic receptor nicotinic alpha 3 subunit)
- CNKSR1 (connector enhancer of kinase suppressor of Ras 1)
- COL18A1 (collagen type XVIII alpha 1 chain)
- DOCK9 (dedicator of cytokinesis 9)
- DTX2 (deltex E3 ubiquitin ligase 2)
- EDA2R (ectodysplasin A2 receptor)
- EVA1B (eva-1 homolog B)
- EXO5 (exonuclease 5)
- EYA2 (EYA transcriptional coactivator and phosphatase 2)
- FAM120A (family with sequence similarity 120 member A)
- FAM193A (family with sequence similarity 193 member A)
- GABRR2 (gamma-aminobutyric acid type A receptor subunit rho2)
- GAR1 (GAR1 ribonucleoprotein)
- GDI2 (GDP dissociation inhibitor 2)
- GFI1B (growth factor independent 1B transcriptional repressor)
- GRM4 (glutamate metabotropic receptor 4)
- GTF2F1 (general transcription factor IIF subunit 1)
- HEATR1 (HEAT repeat containing 1)
- HS3ST1 (heparan sulfate-glucosamine 3-sulfotransferase 1)
- HSPA1A (heat shock protein family A (Hsp70) member 1A)
- HTR3A (5-hydroxytryptamine receptor 3A)
- IGFBP1 (insulin like growth factor binding protein 1)
- LINC00574 (long independently transcribed non-coding RNA 574)
- MYDGF (myeloid derived growth factor)
- NPEPL1 (aminopeptidase like 1)
- PLXDC1 (plexin domain containing 1)
- PLXNA1 (plexin A1)
- POLD4 (DNA polymerase delta 4, accessory subunit)
- RAB11FIP2 (RAB11 family interacting protein 2)
- REEP4 (receptor accessory protein 4)
- RFX1 (regulatory factor X1)
- RGS5 (regulator of G protein signaling 5)
- RPA1 (replication protein A1)
- RPL18 (ribosomal protein L18)
- RREB1 (ras responsive element binding protein 1)
- RRN3 (RNA polymerase I transcription factor RRN3)
- RUVBL1 (RuvB like AAA ATPase 1)
- SIKE1 (suppressor of IKBKE 1)
- SLC22A1 (solute carrier family 22 member 1)
- SLC3A2 (solute carrier family 3 member 2)
- SPINK2 (serine peptidase inhibitor Kazal type 2)
- SSTR3 (somatostatin receptor 3)
- STAT5B (signal transducer and activator of transcription 5B)
- TNFRSF21 (TNF receptor superfamily member 21)
- UTP25 (UTP25 small subunit processome component)
